Organism: Homo sapiens
Source: CM4AI KOLF21J CRISPRi Gene Perturbation Atlas, Harmonizome

Up-regulated genes (219):
ACACA, ACVRL1, ADM5, ADRB3, AFDN, AFG3L2, AGPAT1, AGXT2, ALAS2, ANO3, ANXA1, ANXA11, ARX, ATP13A5, BAAT, BIK, BOC, BRCA2, BSPH1, C1orf87, C1QL2, C9orf57, CABYR, CACNB3, CALML6,
CATSPERD, CBY2, CCDC13, CCDC152, CCDC9, CCR4, CD160, CEP295NL, CHRNB2, CIMIP2A, CKM, CKMT2, CMPK2, CMSS1, COL19A1, CPA2, CRLF2, CST7, CSTL1, CTSF, CTSO, CTXND2, CX3CL1, CXCL13, CXCR5,
DDX60, DHRS4L2, DOK7, EBI3, EDN2, EEF2, ENDOG, ETV3L, FAM171A2, FAM240C, FAM43A, FBXO40, FGF16, FMO1, FNDC8, GABBR2, GCNT3, GDF3, GJA3, GJD3, GNGT2, GOLGA7B, GPR35, GPR75, GPR83,
GRAP, GSTT2B, H2BW1, H3-7, HCRTR2, HEATR1, HELT, HERC1, HK3, HLA-DQA1, HMGCLL1, HSD17B8, HUS1B, ICAM4, IGF1R, IL16, IL6, ITGAL, ITPKA, KCNC2, KCNH3, KLF1, KLHL6, KLK2, KPNA7,
KRT23, LBX2, LHX6, LIFR, LOXL4, LRCOL1, LRRC26, LRRC38, LRRK2, LSP1, MAGEB2, MESP1, MEX3A, MLC1, MRPL34, MS4A6E, MTRF1, MYO7B, MYOM3, NDN, NFIX, NMBR, NPBWR1, NT5C1B, NWD2,
OIT3, OR56B4, ORM2, OSR2, OTOF, P2RX6, PADI1, PAPOLB, PARM1, PDYN, PEAK3, PEAR1, PECAM1, PHF19, PIK3R2, PLA2G2C, PLEK2, PLEKHG7, PLN, PLSCR2, PNCK, PNMA5, PNOC, POTEI, PRAM1,
PRELID3A, PSD2, PTGDR2, PXT1, RAD9B, RERGL, RFESD, RFFL, RFPL2, RGPD5, RGS11, RHOJ, RNF144B, RSRC2, SAMD4B, SCRT2, SGSM3, SHE, SHISAL2A, SLA2, SLC16A11, SLC17A1, SLC22A25, SLC28A1, SLC46A1,
SLC46A2, SLC6A13, SMIM17, SMIM41, SMTNL1, SOX30, SPAM1, SPATA31C1, SPATA31H1, SPINT3, SPMAP2, SPNS2, SPRR2F, ST18, STC1, STKLD1, STMN4, STMND1, SYTL4, TAF1L, TAPBPL, TAS2R31, TIMCC, TMEM139, TMEM178B,
TMEM225, TMEM265, TMPRSS11A, TMPRSS7, TOM1L2, TP53INP2, TRIM37, TRIO, UBE2Q2, USP50, UTP15, VWA5B2, VWF, ZFP36, ZNF334, ZNF416, ZNF587B, ZNF703, ZNF804A

Silenced gene: CEP164
